Gene list: Up-regulated Genes In Dorsal Root Ganglia Of Dox Treated FRDAkd Mice At 20 Wk GSE98790
Species: Homo sapiens
Database: Enrichr library HDSigDB Human 2021
Study: GSE98790
Set type: gene signatures collected for Huntington's disease research
Resource: https://www.hdinhd.org/

Genes (22):
- ALDH1A3 (aldehyde dehydrogenase 1 family member A3)
- C1QB (complement C1q B chain)
- C1QC (complement C1q C chain)
- CFL1 (cofilin 1)
- CLEC7A (C-type lectin domain containing 7A)
- COL15A1 (collagen type XV alpha 1 chain)
- CSRP2 (cysteine and glycine rich protein 2)
- CTSS (cathepsin S)
- EMID1 (EMI domain containing 1)
- GPNMB (glycoprotein nmb)
- LYZ (lysozyme)
- MMP12 (matrix metallopeptidase 12)
- MMP2 (matrix metallopeptidase 2)
- MS4A7 (membrane spanning 4-domains A7)
- OGFR (opioid growth factor receptor)
- P2RY14 (purinergic receptor P2Y14)
- STEAP4 (STEAP4 metalloreductase)
- TREM2 (triggering receptor expressed on myeloid cells 2)
- TRMT6 (tRNA methyltransferase 6 non-catalytic subunit)
- TYROBP (transmembrane immune signaling adaptor TYROBP)
- USP18 (ubiquitin specific peptidase 18)
- USP41P (ubiquitin specific peptidase 41, pseudogene)
